# Ribozero Gold Dorsolateral Samples GSE102741 1

Organism: Homo sapiens
Source: Enrichr library RNAseq Automatic GEO Signatures Human
Set type: genes differentially expressed between conditions of a GEO RNA-seq study

Up-regulated or higher (250):
PDE5A RP11-386I23.1 RP11-286N22.8 TSPAN19 ACADL CCT8P1 ZNF117 RP11-384B12.2 TRDMT1 CCDC169 TAS2R18P ZNF568 OFCC1 ABCA9 RP11-123N4.4 WHAMMP3 SLC35G5 ZNG1E CTC-527H23.1 F2RL2 LRRC34 RP11-646D13.1 HMGB3P9 ZNF813 TIPIN
TERB2 ZNF26 LIN28A STK33 CALHM5 RPAP2 TAS2R30 TSEN2 HTN1 ABCC9 RP1-315G1.1 RP4-569D19.5 ALG10 ZNF480 FAM90A25P INO80C ZC3H8 RNF138P1 RP11-122L4.2 RP11-214O14.1 CLEC3A ZNF765 CLLU1 AC006427.2 KYNU
MYLK3 STPG2 CCDC144A EFCAB6 KLK2 LPAL2 TMEM218 SDR42E1 RP11-58A11.2 C8orf44 BNC2 TECRL CRLF3 GYPA RP11-455G16.1 HLA-DQA1 RP11-749H20.3 TCAF2 SINHCAF SERPIND1 NPAP1P3 SPIN4 XRCC2 EYS NPFFR1
CENPK PLA2R1 MRPL22 GAPDHP46 GCSAML TPRXL NPIPA7 CHPT1 RP11-617J18.1 FOXL2NB RP11-453N18.1 RWDD3 CTSC RP1-217P22.2 UGT1A7 POU5F2 MMAA EMP2 RP11-255H23.2 DIAPH3 TRAPPC3L CCT4P2 ZIC2 NUBPL ZNF493
RP11-307A17.2 RP11-115A14.1 SCN7A RP11-153M7.3 NUDT16L2P RP11-507M3.1 CCDC90B ZNF726 PCDHA4 RPL31P58 MGST2 CCDC122 RP3-449O17.1 RPL7P15 RP11-484L7.1 LHFPL5 VDAC1P8 MS4A2 SLC6A20 TPTE KLRG1 SAXO2 ASB3 AC000367.1 IFT56
TIGD1 AP002962.1 CENPM SPATA1 ANKRD18DP CCL28 CLN5 TVP23C ODF2L RP11-226E21.4 KLHL33 ACSM2B PUS7L PFN1P2 KCNJ13 CCDC171 RAD9B RP11-471L13.3 SPTLC3 LCLAT1 ESCO2 C17orf78 RP11-116O11.2 CDIN1 RP11-5N19.3
BAGE2 ZNF559 DPH6 FCF1P4 NMNAT1P3 ZNF702P SLFN12L SUZ12P1 KIR3DX1 RPL7L1P10 GOLGA6L5P RPL17P25 RP11-131K17.1 DOCK7 SLC38A6 TOR1AIP2 PCDHGA8 TGFB2 UBE2Q2P2 SRMP2 SPATA17 AC016716.1 PEG10 ALG6 SLFN12
RPS3AP34 ZNF789 PIGB RP11-169L17.3 CFAP54 POLE2 PKIA ZNF829 ALG1L2 MEI4 GPR65 ACKR4 RP11-484L7.2 EPPIN GPR82 FBXO36 ZNF793 SAR1AP4 SPC25 NOPCHAP1 RANBP17 ALS2CL ZNF37A CFAP144P1 IGHVII-20-3
UBE2Q2P1 FAM111B ANGPTL3 BHMT2 MPV17L ARGFXP2 RP11-203I2.2 RP11-493G17.4 FSIP2 AC003989.4 NUDT19P4 AC009961.2 FZD6 RP11-351O1.4 RP1-102G20.4 ARHGAP15 GNRHR2 UPF3AP3 DZIP1 FCRL2 MAMDC2 PROS1 LRRC19 FOXD2 ZNF66
OFD1P17 DNAAF4 RP11-495P10.10 ANKRD36BP2 CTBS MIXL1 DEFB109A TPH2 RPS3AP44 PPP1R42 FMO5 DELEC1 INTU IRAK1BP1 CFAP69 CNTLN EFCAB13 RRN3P1 TUBE1 DLEU1 PM20D2 ADI1 SPATA6L PCBD2 ADAT2

Down-regulated or lower (250):
AC004076.9, AC005086.3, AC011406.2, AC073063.10, AC093838.4, AC145212.2, AC241585.1, ACAA1, ACLY, ADCY9, AGER, AHRR, AKT1S1, ALDH8A1, ALKBH2, ALKBH6, ALYREF, APBB1, APBB3, APLP1, ARFGAP1, ARFIP2, ARG2, ARHGEF2, ARL8A,
ARMC5, ARMC6, ASPHD1, ATF3, ATOSB, ATXN1L, AXIN1, BCL2L1, BLTP2, BMP8A, BORCS6, BRD2, BUD13P1, C1QTNF5, CACFD1, CARS1, CAVIN4, CBR3, CCDC134, CD177P1, CD2BP2, CDC20, CDC37, CERS1, CHD4,
CHST10, CICP3, CINP, CLEC11A, CORO2B, CORO7, CRYBB1, CSNK1G2, CSNK2A3, CTB-50L17.10, CTD-2124B8.2, CTD-3138B18.4, CTSD, CTU2, CYP4F30P, DCTN1, DECR2, DESI1, DHCR24, DHCR7, DNAJC30, E2F1, EIF1AD, EIF4A1, ELMO2,
EVI5L, FAM219A, FAM90A11, FARSA, FASTKD4, FBXO46, FOS, FOXO3B, G0S2, GAPDH, GAPDHP37, GBA1, GBA2, GDF1, GFER, GFUS, GGN, GNPTG, GPS1, GS1-304P7.2, GTF3C1, GXYLT1P5, HAGHL, HMBS, HMOX2,
HNRNPUL2-BSCL2, HR, HS1BP3, ICMT, IKBKG, ILF3, INF2, INPP5K, IPO13, KAT5, KCNIP3, KIF5C, KLF13, KLHL18, KREMEN2, KRT18P34, LARP6, LDLRAD4, LINGO3, LRRC59, LRWD1, LSM12P1, MAFK, MAP7D1, MAPK12,
MAPK8IP1, MARCHF10, MCF2L, MICA, MPND, MPP2, MPV17L2, MRGBP, MRPL37, MTOR, MVD, NAXD, NEURL2, NFKBIE, NINJ1, NLGN3, NOXO1, NR0B1, NRSN1, NUTM2D, OBSCN-AS1, OSBPL10, OXCT2P1, PCBP1, PFKFB3,
PIM3, PKMYT1, PLCG2, PLEKHJ1, PLLP, PLPP7, PMEPA1, PPEF2, PPM1G, PPP1R14B, PRDM11, PTCH2, QARS, RAB40B, RAB43P1, RAB5C, RAC3, RALY, RASAL1, RASIP1, RBM15B, RCC2, RELT, RNF4, RNF40,
RP11-368J22.2, RP11-500M8.7, RP11-761B3.1, RPL23AP7, RPS10-NUDT3, SACK1A, SAMD13, SCAND1, SCRT2, SEMA7A, SH3GL1, SLC25A44, SLC35B2, SLC35C1, SLC52A2, SLC7A6OS, SMARCB1, SNAI3, SNX18P1Y, SNX21, SPCS1, SPHK2, SPMAP2, SPNS2, SPPL2C,
SRCIN1, SSNA1, STK11, STOML2, STRN4, TADA3, TAF10, TAOK2, TBL3, TEDC1, TEKT4P2, TEN1, THAP7, TIMM44, TM7SF2, TMEM115, TMEM191C, TNFRSF12A, TRAPPC10, TRPT1, TSSC4, UBC, UBE2R2, UBTF, UCK1,
URB2, USP19, USP32, VEGFA, WASH4P, WDR18, WDR5, WDR74, WDR83, WIPI1, WNT7A, XPO6, ZDHHC16, ZDHHC7, ZFP36, ZNF285BP, ZNF324B, ZNF354B, ZNF581, ZNF593, ZNF768, ZNF787, ZPR1, ZSCAN29, ZSWIM1

Study: GSE102741
